Organism: Homo sapiens
Source: Enrichr library Sciplex Drug Perturbation Signatures 2025
Set type: genes differentially expressed after treatment with a drug or compound
Resource: https://jaspar.elixir.no/

Up-regulated or higher (500):
AAGAB, AAK1, AARS1, ABCC1, ABCC3, ABHD3, ABL2, ACBD3, ACTN1, ADAM17, ADD1, AFF4, AFTPH, AGAP1, AK1, AMBRA1, AMOTL2, AMZ1, ANKIB1, ANKRD11, ANKRD28, AP3B1, APTX, ARFGEF3, ARHGAP12,
ARHGEF2, ARHGEF4, ARID4A, ARID4B, ARIH1, ASS1, ATP5F1C, ATP5F1E, ATP6V1H, ATXN1, ATXN2, ATXN2L, ATXN3, AUH, AUTS2, B2M, BAIAP2L1, BBX, BCAS3, BCAS4, BIRC6, BLVRB, BRD4, BRWD1, CAB39,
CACUL1, CALU, CAMK2D, CAMTA1, CAPN8, CAPZA1, CAPZB, CASK, CBR4, CC2D1A, CCDC6, CCNYL1, CD2AP, CD44, CDC27, CDC42BPA, CDC42BPB, CDC73, CDK8, CDPF1, CELF1, CELSR1, CERS4, CFDP1, CLASP1,
CLEC16A, CLIP1, CLMN, CLTC, COG5, CPEB3, CREM, CSDE1, CTBP2, CTNNA1, CTTN, CUEDC1, CYRIB, DCAF5, DCLK1, DCP1A, DCUN1D4, DENND1A, DENND4C, DENR, DHX36, DIP2B, DMGDH, DMXL2, DNAJC3,
DNAJC5, DPM1, DTNA, DYNC1H1, ECI1, EEF1A2, EEIG1, EHMT1, EIF1, EIF3A, EIF3E, ELOVL7, ENSA, EP400, EPB41, EPB41L4B, EPRS1, EPS15L1, ERC2, ERN1, ESRP1, ETFA, EZH2, FAM133B, FAM219A,
FAM91A1, FAR1, FAU, FBXO22, FBXO42, FBXW7, FCHSD2, FHIT, FLNA, FMNL2, FNBP4, FNDC3B, FOCAD, FOXJ3, FOXK1, FOXK2, FTH1, FTL, FUBP3, FUT8, GABPB1, GAPVD1, GART, GATAD2B, GDF15,
GFPT1, GIGYF2, GIPC1, GLS2, GNGT1, GNS, GOLGA2, GOLGA4, GOLM2, GPBP1, GPCPD1, GPR107, GRB2, GRINA, GSE1, GSK3B, GSPT1, GTF2IRD1, H1-10, HACD2, HECTD4, HELZ, HIBADH, HIF1A, HNRNPC,
HSP90B1, HSPA5, HSPA9, HSPB1, HSPD1, IARS1, ICA1, IER5L, IST1, ITFG1, ITSN2, IWS1, JMY, KIAA1217, KIF5B, KMT2C, KMT2E, KRT18, KRT80, KRT81, LAMC1, LAMP2, LARS1, LGALS3, LHFPL2,
LPP, LRPPRC, LRRFIP2, LUC7L3, LURAP1L, MAP1B, MAP1LC3B, MAP4, MAP4K5, MAPK6, MAPT, MARCHF7, MARK2, MARK3, MAX, MBNL2, MDM2, MED13, MEF2A, MGLL, MIA2, MICU1, MINDY2, MIPOL1, MLLT10,
MLPH, MON2, MPP7, MROH1, MTDH, MTHFD1L, MTHFD2, MYH14, N4BP2L2, NAA25, NAMPT, NAV1, NBAS, NCKAP1, NCOA3, NCOR1, NELFCD, NEMF, NFE2L1, NKTR, NLN, NOP58, NOTCH3, NPEPPS, NPLOC4,
NR6A1, NSMCE2, NUCB2, NUFIP2, NUMB, NUP153, OCLN, OGA, OLA1, ORAI2, OSBPL8, PA2G4, PABPC1, PARP4, PCDHB16, PCNP, PCNX1, PDE7A, PDIA5, PDS5A, PEAK1, PGPEP1, PHF21A, PHGDH, PHLDA3,
PI4KA, PICALM, PIK3C2A, PIP5K1A, PLEKHB2, PNN, POTEF, PPFIA1, PPM1E, PPP1R12B, PPP2R2A, PPP2R2D, PPP2R5C, PRAG1, PRKAB2, PRKCE, PRPF38B, PRRC2C, PRSS8, PSME4, PSPC1, PTEN, PTGES2, PTK2, PTPN12,
PTPN3, PTPRJ, PYGB, R3HDM1, RAB10, RAB11FIP1, RAB14, RAB1A, RAB3GAP1, RAB5A, RAB6A, RAB7A, RABEP1, RACK1, RAD23B, RAP1B, RASSF3, RBBP4, RBBP5, RBM47, RBM6, RCC2, REV3L, RFX7, RHOQ,
RNASE1, RNF114, RNF149, RNF19A, RNF216, RPL12, RPL13A, RPL15, RPL18, RPL21, RPL28, RPL29, RPL30, RPL36, RPL37, RPL37A, RPL38, RPLP1, RPS11, RPS15, RPS17, RPS18, RPS19, RPS2, RPS21,
RPS29, RPS5, RPS6, RPS6KA3, RPS6KB1, RPS8, RPS9, RRBP1, RREB1, RUFY2, RUNX1, RYBP, RYK, S100A11, S100A14, SAMD12, SAMD4A, SARS2, SBF2, SCYL2, SEC23A, SEC31A, SEL1L, SENP5, SERINC5,
SESN2, SETD2, SETD3, SETD5, SKIC3, SLA2, SLC11A2, SLC25A29, SLC37A1, SLC3A2, SLC6A4, SLC7A11, SLC7A2, SLC7A5, SLMAP, SLTM, SMARCA4, SND1, SNRPA1, SNX13, SNX14, SNX27, SOS2, SPAG9, SPIRE1,
SPPL3, SQSTM1, SREBF2, SRP54, SRPK2, SRRM2, SSH2, ST8SIA6, STK24, STK38, STOM, STRBP, STRN3, SUCO, TACC2, TAF15, TANC1, TAOK3, TASOR2, TBC1D9B, TBK1, TBL1X, TESK2, THOC2, TKT,
TLK1, TLK2, TM7SF3, TMEM131L, TMEM135, TMEM41B, TMEM65, TNFRSF12A, TOM1L1, TOP1, TPD52L1, TPST1, TRAPPC10, TRIB3, TRIM33, TRIM37, TRIO, TRPM7, TSPAN15, TTC17, TTC19, TTC28, TUBGCP2, TXNIP, TXNRD1,
UBA2, UBA6, UBAP2, UBC, UBE2D3, UBE2E1, UBE2E2, UBE2G2, UBE2H, UBE2I, UBE2K, UBE2Z, UBE3C, UBL4A, UBR5, ULK1, ULK4, USP3, USP32, USP33, USP54, UST, VGLL4, VIRMA, VPS8,
WAC, WARS1, WDFY2, WDR20, WDR59, WSB1, XIAP, XPO5, XPOT, YARS1, YME1L1, YY1, ZCCHC7, ZCCHC8, ZDHHC7, ZFAND3, ZFAND6, ZFC3H1, ZFR, ZMYM2, ZNF217, ZNF451, ZNF516, ZNRF1, ZZZ3

Down-regulated or lower (499):
ABCA3 ABHD2 ACSL3 ACTG1 ADAMTS19 ADCY1 ADIPOR2 AGO3 AGPAT3 AGR2 AKAP1 AKAP9 ANK3 ANKS1B ANLN AOPEP AP2M1 APBB2 APPBP2 APRT ARHGAP24 ARHGAP26 ARID1A ARID2 ARL15
ARSD ASF1B ASPM ATAD2 ATF5 ATG7 ATP2A3 ATP2B4 ATP5MF ATP8A2 ATP9A ATRNL1 ATRX ATXN7L1 B4GALT1 BARD1 BASP1 BCL2 BCLAF1 BICD1 BMP7 BMPR2 BPTF BRCA1 BRCA2
BRI3BP BRIP1 BSG BTBD9 BZW2 CADM1 CALCR CALR CAMK1D CANT1 CBX5 CCDC170 CCDC57 CCND1 CCSER1 CD151 CD59 CD81 CD9 CDH18 CELSR2 CEMIP2 CENPF CENPP CEP128
CEP350 CFAP44 CHCHD3 CHD4 CLDN3 CLIC4 CLPTM1 CLSTN2 CNKSR3 COA1 COL12A1 COP1 COX6C CPA6 CREBBP CRIM1 CSTPP1 CTCF CTNNA3 CTNND2 CUX1 CXXC5 CYP20A1 DAAM1 DCAF7
DCDC2 DCPH1 DDHD1 DDX6 DGKH DHCR7 DIAPH3 DLC1 DLG5 DNAJC22 DNM2 DNMBP DOCK1 DOCK4 DOCK8 DPP8 DSCAM DSPP E2F3 EAPP ECE1 EEF2 EIF4A1 ELAPOR1 ELOF1
EMP2 ENO1 EPC1 EPC2 EPHA4 EPHA7 ERBB3 ERBB4 ERCC6L2 ERG28 ERGIC3 ESR1 EVL EXOC4 EXOC6 EYA2 FAM234A FANCA FANCL FBP1 FBXL17 FDPS FERMT2 FGF12 FMN1
FOXO3 FOXP1 FOXRED2 FREM2 FUS FXYD3 FZR1 GABPB2 GALNT6 GALNTL6 GAN GAPDH GATA3 GBE1 GFOD2 GFRA1 GINS2 GLCCI1 GNA14 GPATCH2 GPATCH8 GPC6 GPR137C GPRC5A GREB1
GREB1L GRHL2 GTF2I GTF2IRD2B GTF3C1 H2AC6 H2BC5 H2BC8 H3-3B HECW2 HELLS HIVEP3 HMCN1 HNRNPA2B1 HNRNPAB HP1BP3 HS3ST3A1 HS6ST3 HSCB HSP90AA1 IDI1 IFI6 IFNAR1 IGF1R IGFBP5
IGSF1 IGSF3 IMMP2L INPP4B INSIG1 INTS2 IPO9 IQCN IRS1 ITGB4 ITGB6 ITM2B ITPR2 ITPRID2 JARID2 JMJD1C KANSL1L KAT6B KAZN KCNJ3 KCNK1 KDELR2 KLHL8 KRT19 KRT8
LARGE1 LDHA LDLR LDLRAD4 LGALS3BP LIN7A LLGL2 LMBR1 LMNB1 LMX1B LOC102724023 LOC112694756 LPCAT1 LRBA LRP1B LRP8 LTBP1 MALRD1 MAML3 MAN1A2 MAN2A1 MAP3K3 MAST4 MAVS MBNL1
MED13L MGMT MKI67 MLLT3 MLXIP MPP2 MSH3 MTCL2 MUC16 MXD4 MYB MYBL1 MYO5C MYO6 MZT2A NAALADL2 NALF1 NASP NCAM2 NCKAP5 NECTIN2 NEDD9 NFATC2 NFIB NHERF1
NHSL1 NIPAL2 NOS1AP NPAS3 NPNT NR2F2 NRG3 NRIP1 NRP1 NUCKS1 NUMA1 NUP214 OSBPL10 OSBPL9 PACS1 PACSIN2 PALLD PARD3 PARD3B PARD6B PATJ PBX1 PBX3 PCDH7 PCMTD2
PCNT PDLIM5 PDZRN3 PEBP1 PGCKA1 PGRMC1 PHACTR2 PHF14 PHTF2 PIEZO1 PIP4K2A PITPNC1 PKM PKN2 PKP4 PLK2 PLOD2 PLXDC2 PLXNA4 PMEPA1 POLA1 POLR2A POLR2L PPDPF PPIP5K2
PPM1D PPM1G PPP1CA PPP1R10 PRICKLE2 PRKDC PRR11 PRSS23 PSMC5 PTMS PTPRG PTPRK PTRH2 PUS7 RAB31 RABGAP1L RANBP17 RARA RASSF8 RBL1 RBL2 RBPMS RDX RERE RGS6
RHOBTB3 RHPN2 RMND1 RMND5B RNF115 RPRD2 RPS14 SACK1B SAE1 SAPCD2 SCAI SCD SCD5 SCUBE2 SDCCAG8 SDK1 SECISBP2 SEMA3C SENP1 SERPINA3 SETD1B SFXN2 SGCG SH3BGRL SH3BP5
SHISA5 SHROOM2 SIDT1 SIPA1L3 SKA2 SKAP2 SLC12A2 SLC16A6 SLC24A3 SLC25A25 SLC38A1 SLC38A10 SLC39A6 SLC6A14 SMAD3 SMC1A SMC4 SMG6 SMIM14 SMIM44 SNTB2 SOS1 SPATS2L SPIDR SPOP
SPTSSB SQLE SRGAP1 ST6GALNAC2 ST8SIA4 STARD13 STAT3 STAU2 STC1 STXBP1 SULF2 SUMF1 SUMO2 SYCP2 SYNE2 SYNJ2 SYT1 SYT12 SYTL2 TACC1 TAF3 TAPBP TCF12 TCF7L2 TENM3
TET2 TEX14 TFAP2C TFF1 TGFB2 TGOLN2 THADA THBS1 THOC7 THSD4 TIAM1 TLE1 TMBIM6 TMC4 TMED8 TMEM120B TMEM150C TMEM164 TMEM184C TMEM64 TMPO TMTC2 TNK2 TNRC18 TNRC6C
TOB1 TOM1L2 TPI1 TPM1 TPM4 TRAP1 TRAPPC9 TRIM28 TRPS1 TSG101 TTLL10 TUBA1B TUBB4B TUBD1 TUFM TUG1 TYW1 UBB UBTF UGDH USP37 UTRN VMP1 VPS13B WDHD1
WDPCP WDR45 WWC2 WWOX WWP1 XPO1 XRCC5 YLPM1 YWHAB YWHAG YWHAQ YWHAZ ZBTB2 ZC3H4 ZMYM4 ZMYND8 ZNF367 ZNF638 ZNF708 ZNF804B ZNHIT1 ZSWIM5 ZSWIM6 ZZEF1

Gene list: MCF7 SORAFENIB TOSYLATE 10UM 24H
